Set: Tumor-Associated Macrophages Liver Clm GSE131353 1
Species: Homo sapiens
Database: Enrichr library RNAseq Automatic GEO Signatures Human
Study: GSE131353
Set type: genes differentially expressed between conditions of a GEO RNA-seq study

Up-regulated or higher (250):
PLTP, SLC16A9, MOB3C, HFE, TEC, SLC7A8, ADAP2, DHRS3, APPL2, ABLIM3, IDH1, ARHGEF12, ZNF814, RBMS3, PTPRM, UACA, NDST3, ARHGEF18, B3GNT7, CXCL12, ITPR2, WWC2, TMEM37, ADGRG6, SHMT1,
KIAA1217, FRMD4A, ALDH1A1, LIPA, RAB3IL1, RGL1, ITLN1, MKNK1, ZSCAN31, ACE, ABCA1, TGM2, MS4A4A, CABP4, RND3, IFIT1, TMEM198B, SCARB2, CPLANE1, APOL1, EXOC6B, LYVE1, CETP, AXL, CCND1,
CMKLR1, EPB41L2, CFH, PNMA8B, MYO9A, VCAM1, DOCK7, ESR1, BACE1, MARCO, SIGLEC1, SMPDL3A, CD84, SDC3, PHKA1, PSD3, PDE1B, TCF7L2, SLC29A1, MS4A6A, CORO1B, TBC1D16, MMD, PYGL, SUCNR1,
DAB2, DENND2D, WWP1, NFIA, ENPP2, NCOA7, SCD, MS4A7, GPNMB, FAM20A, CDH5, PALS1, LGMN, SHE, FRMD4B, ANK3, PPP1R12B, COLGALT1, SLC22A23, SLCO2B1, ADGRE4P, SIGLEC11, MERTK, BBS5, TNFRSF21,
CREG1, CLIC2, U2AF1, TMEM26, SLC12A7, DCHS1, SLC4A7, NYNRIN, AC240274.1, NFIC, ASAP2, GATM, TPRG1, HSD17B14, TRPV4, FASN, DAPK1, LEO1, TMEM132E, TNFRSF11A, SNX24, DST, TSPAN15, ADAMTS2, SPIRE1,
NRP2, FOXRED2, MVB12B, RGL3, EBI3, TBC1D4, ITGA9, PIK3R3, TRIM14, MCOLN1, PLA2G15, AC012066.1, TSPAN4, TNS3, PLXNA1, CD81, CFAP20, IFIT2, FUCA1, APBA1, FARP1, PDGFC, SLC40A1, FOLR2, MAF,
MT2A, CHID1, GPR137B, PVR, HEG1, FCGRT, NFATC2, SNX5, FMNL2, C2, C1QB, FSCN1, PRR5, SMYD4, CNTLN, DTNB, TCF7L1, ABTB2, SLC29A3, ABCC5, P2RY1, TMC6, CD276, CPAMD8, CD274,
TTC28, SPATS2L, CD5L, PIEZO2, LILRB5, ACVRL1, ANKH, MAN1C1, SLC46A1, MRC2, ETV5, ZDHHC21, EPAS1, MPPED2, SPRED1, NCKAP5, SLC44A2, MFHAS1, PER3, UNC5B, STON2, FCGR3A, EXT1, C1QA, DPY19L3,
AP2A2, NRP1, SELENOP, DLC1, ABCG1, ANKRD36C, C1QC, MYO7A, SASH1, RUFY3, DLL1, ETNK1, PLD3, FUT8, CAPRIN2, PHACTR2, ITSN1, ITGB5, MTSS1, NPL, CABLES1, STOM, ACP2, COMT, HMOX1,
TCF4, FCHO2, TDRD10, SLC9A9, ARHGAP12, CFD, HNMT, CD163L1, RHOBTB1, CXCR2P1, ATP11C, GIMAP5, APOE, FEZ2, ME2, PTK2, NBPF1, IL15RA, CD38, ATP13A2, NCEH1, VSIG4, IL18, LGALS3BP, NR1H3

Down-regulated or lower (249):
NIBAN1, ERN1, NRGN, PTX3, RTN1, MEGF9, S100A9, ANTXR2, ACAP1, TTC7A, MYO1G, SIPA1L1, JAK3, CD48, PSTPIP1, PLBD1, DOK3, FMNL1, BCR, EREG, STK26, TRAF1, PLXNC1, ITPR1, RAB11FIP1,
S1PR3, HDAC4, NDEL1, PTPRE, PCNX2, LYZ, CYP27A1, B3GNT5, TNIP1, KIAA0040, DGKD, SLC26A6, CRTAP, TNFRSF1B, GPR35, RASSF2, PELI2, MTHFD2, SNAI1, FCN1, SH2D3C, CSF2RA, MAML3, CPD, VCL,
LYST, SLC16A3, SYNE1, CLEC4E, ITGA5, TRABD, GLIPR2, CXCR4, LGALS1, FYN, IL27RA, APOBEC3A, LSP1, F13A1, CCND2, PHF21A, SHKBP1, NOCT, RPL31, TNFSF8, PLEC, TRAF3IP3, KBTBD11, PILRA, SMAD3,
RNF24, MPP7, BCL2L11, SMARCD3, SPATA13, EMB, GLT1D1, GABARAPL1, SLC22A15, PTPN7, S100A8, LAT2, SERPINA1, ANXA2, MNDA, SLC2A3, TMEM71, DGAT2, DUSP10, SATB1, MYADM, UBAC2, GPR183, CD37, PLCB1,
ARHGEF10L, MICAL1, RAP1GAP2, FLNB, CYSLTR2, CSGALNACT2, NUP210, MTF1, MELTF, SYAP1, GRK6, NHSL2, ANPEP, GAS7, XYLT1, SH3KBP1, VDR, OSCAR, NDRG1, LAMB3, FAM157A, GABBR1, SLCO3A1, OLR1, SPECC1,
ANXA6, IL3RA, MOB3A, FCGR2C, COTL1, JAML, SERPINB8, TTLL4, IGF2BP2, PRAM1, NBEAL2, CAPN2, RGS10, ISG20, SASH3, CPPED1, SNX20, ARID3A, CLIP2, CDA, CD93, SLC25A37, TES, S100A6, CD300E,
SLC7A5, S100A4, CDC42EP2, CAPG, CATSPER1, MTMR11, EMILIN2, AHNAK, TICAM1, CDC42EP3, PADI2, SULF2, LDLR, RARA, ADAM8, R3HDM4, SLC11A1, RPL29, PLXDC2, PKM, PDE4D, ERGIC1, VSIR, MTMR3, FLNA,
FCAR, NIBAN2, PRMT2IP, OGDH, VCAN, SORT1, AQP9, RPL39, TMEM52B, EZR, ELK3, FOSL1, SIRPB1, RPL35A, NOD2, ASPH, CORO1A, HMGA1, TREM1, C16orf54, HRH2, CRTC3, KSR1, MICAL2, PLD4,
SVIL, MAP4K4, RPL37, GCA, CRIP1, OAF, AREG, IL6R, LMNB1, RAB3D, TET2, CKAP4, SUN2, TPM4, CASS4, PIK3CG, SORL1, CLEC4D, ATP2B4, PPIF, TMEM170B, MEF2D, SKI, TUBA4A, FLOT2,
ITPRIP, NLRP12, TLE3, ALOX5, CTSH, SELL, MBOAT7, CD300LF, RAC2, ICAM3, EFHD2, CCDC69, NCF2, CLMN, TP53BP2, SPINT2, FGR, TUBA1A, LTA4H, S100A10, EVI2A, NUMB, LFNG, MFSD6
